# CPC014 HEPG2 6H-hy-10044-10.0

Organism: Homo sapiens
Source: Enrichr library LINCS L1000 Chem Pert
Set type: genes differentially expressed after treatment with a drug or compound
Resource: https://clue.io/

Up-regulated or higher (43):
RAC2 ARIH1 EBP FERMT2 GAPDH COQ8A FKBPL BAZ2A HDAC6 ATP5PD SLC5A6 KLHL26 NCR1 HIGD1B CFH DPM2 CYP51A1 CACNG4 G3BP1 C1QB TIPARP CALU CHD5 HNF4G ARHGAP25
CA4 CHRNG ADAMTS7 CLEC16A POLR2I CYLD BCR C1QA HHLA1 PPARG ADAMTS8 NPAS2 CACNG5 JPT2 CARMIL1 ATP11A HIGD2A EPS8L1

Down-regulated or lower (38):
MELK INO80B CDK10 OSBPL7 PKLR PFKL DLK2 CYLC1 ZNF83 CREBBP ARHGAP35 B4GALT7 LPCAT4 CBFA2T2 EDA2R MAPK13 WNT7A ADH5 ALOX5AP DSG2 GABRR2 FRS3 DDB2 HSPH1 LHCGR
RREB1 PHC1 EED WSB2 RGS5 DRAP1 CRTAP BTD ECEL1 CHST5 CLCNKB ARPC4 ZNF862
